Set: NEK2
Species: Homo sapiens
Database: Enrichr library LINCS L1000 CRISPR KO Consensus Sigs
Set type: genes differentially expressed after knockdown, knockout, mutation or overexpression of the named gene
Resource: https://maayanlab.cloud/sigcom-lincs/#/Download

Up-regulated or higher (245):
A2M, ACKR3, ADAM9, ADARB1, ADH1B, ADIPOQ, ADM, ADRB2, AKAP12, AKAP8, AKR1B1, AKR1C2, ALOX15B, AMIGO2, ANGPT1, ANXA4, APOD, AQP1, AQP3, ARHGEF3, ATP1A2, ATP2A2, BAG3, BAMBI, BBX,
BHLHE41, BMP2, BNIP3, C3, CADM1, CAMK2N1, CAP2, CAV1, CD163, CD44, CD9, CDKN1A, CDYL, CHGB, CLU, COL4A5, COL4A6, COLEC12, CTSA, CTSB, CXCL14, CXCL2, CXCR4, CYP4B1, DAB2,
DES, DHRS2, DKK1, DLC1, DNAJB9, DNAJC12, DSP, DSTN, DYNLT1, DYNLT3, ECM1, EFR3A, ELF4, ENPP1, ENTPD3, ENTPD4, EPHA2, FABP4, FAM13B, FAM3C, FAM8A1, FBLN1, FBN2, FHL1, FN1,
FOXO1, FUCA1, GABARAPL1, GDF15, GNAS, GOLGA8A, GPNMB, GPRC5A, GPX3, GRN, GSDME, HDAC9, HERPUD1, HEY1, HLA-A, HLA-B, HOPX, HSPB8, ID1, IFI27, IKBKE, IL13RA2, ISG15, ISG20, ITPR3,
JAG1, KANK1, KCNJ16, KLHL21, KRT13, KRT14, KRT5, KRT6A, LBH, LGALS3BP, LMO3, LPCAT1, LPL, MAF, MAN1C1, MAP1LC3B, MAP9, MBNL2, MFAP4, MFAP5, MICAL2, MLLT11, MOSPD1, MOXD1, MS4A1,
MT1E, MT1F, MT1G, MT1H, MT1HL1, MT1X, MT2A, MTCL1, MTMR9, MX1, MX2, NEDD9, NNMT, NRCAM, OPTN, OSBPL2, P4HA1, PAM, PCLAF, PCNA, PCOLCE2, PCP4, PDE8B, PERP, PFN2,
PGC, PGRMC2, PHACTR2, PIM1, PKIA, PKP1, PLOD2, PLPP1, PLTP, PTHLH, PTN, PTPRK, PTPRM, QPCT, QSOX1, RAB11FIP2, RBM38, RBP4, RBPMS, RERE, REXO2, RFTN1, RHOB, RHOQ, RNASET2,
RNF114, RNPS1, RPS27L, RRBP1, RRP12, S100A10, S100A7, S100P, SAMD4A, SCG5, SCGB1A1, SCUBE2, SEC24A, SEL1L3, SELENOP, SEMA3C, SERPINB2, SERPINB7, SFN, SIK1, SLC2A1, SLC30A1, SLC38A1, SLC7A5, SMAD3,
SNAP25, SORBS1, SPARC, SPINK5, SPOCK1, SPRR1B, SRPX, ST3GAL5, STK26, STOM, STON1, SYNM, SYT1, TAP1, TCL1A, TENT5A, TGFA, THBS1, TIMP4, TMEM45A, TMX4, TNFRSF10B, TNIP1, TNNC1, TNS3,
TNXB, TP63, TRIM22, TSLIG3A, TSPAN13, TUBB2B, TUFT1, TXNDC9, UCHL1, USP36, WIF1, XPO7, YPEL5, ZFPM2, ZIC1, ZMIZ1, ZNF160, ZNF331, ZNF395, ZNF512B

Down-regulated or lower (245):
KLK8, KLK11, AZIN1, SMAD6, HSD11B1, CDCA3, GAB2, TNNT1, CLEC11A, PNN, COBL, SREBF1, ALDH6A1, APEX1, DENND1B, UGT2B28, ANO1, ALDH1A1, CRK, HSPA6, TFF3, AGPS, DMAC2L, CENPA, LDLR,
LPAR2, COL3A1, CCNF, SIVA1, DEPTOR, RETN, FA2H, CDKN2C, METRN, LMNB1, AZGP1, TRPV2, FADS2, CCP110, RNF130, COL6A2, PNMA1, ZKSCAN1, F12, COL15A1, KIF14, COG2, TCN1, MED6, RNH1,
NETO2, NID1, SLC37A4, HAT1, MTA1, SLC27A5, RDH11, CLEC7A, MRPS2, SIGIRR, MMP11, NOTCH3, HSPA2, UQCRC2, LGALS2, GOLM1, LSM5, GPR37, CD58, LBR, MYB, KCTD12, SLC25A1, SLC3A1, GNAQ,
LPGAT1, DACT1, CHI3L1, NEK2, ATAD2, FSCN1, GAS2L1, CLMN, TST, HAUS4, GAS6, PRMT5, HEPH, CPS1, PARP2, GAS1, PRR15L, CDC42BPB, SRD5A1, NAAA, UCHL5, CCDC92, LGALS4, METTL17, PIK3C2B,
PXMP2, GPHN, KLK10, UBR7, NME4, AGT, CRIP2, CRABP2, TYMP, FADS1, CA2, DLGAP5, PRKCB, S100A12, KLK6, SST, PLK1, CEP57, NQO1, PLAU, SPC25, TGFB1I1, NIPSNAP2, MYRF, EPHX2,
MDFIC, AKR7A3, EMC9, PPP2R3C, SERPINB9, CENPF, MMP12, FCN1, SMARCD3, YWHAH, TMEM176B, PELI2, EHF, PAK1, IDH2, BDH1, STEAP1, CDCA4, MID1IP1, DHCR7, ALDH1A2, SPON1, ITGA6, TOM1L1, PPP2R5A,
TRIB2, NID2, ASPM, NMU, ELF3, FKBP3, TARBP1, ACAT2, ENPP2, FOXM1, NDC1, CCNA2, ADD3, DEFB1, PTPRG, EIF5, TMT1A, HPRT1, LCN2, SLC7A7, MUC4, AK4, SULT1A1, CHN1, CDC20,
ACYP1, NUCKS1, CRIP1, UGT8, GRB14, ATP5F1D, ANG, EXT1, ANPEP, ITPK1, FAF1, TCF7L2, SHTN1, CDC42EP1, PTEN, IGFBP2, OLFM4, DCUN1D4, DAD1, DEPDC1, ACTN1, DHTKD1, TP53BP2, SERPINE2, RAPGEF5,
FMO3, CDKN3, HEATR1, ASRGL1, GSTP1, CIAO3, CLNS1A, NDUFB1, SPINT2, DDT, OXA1L, EXO1, GALC, NCK1, GATM, HSD17B8, IMPA2, TCTA, RNF138, DCXR, DCAF10, SKP2, EFCAB11, HP, POSTN,
KCNJ2, CLDN3, CHST1, TDP1, COL10A1, ITPRID2, TMED10, WFDC2, CALML4, DLAT, POLE2, UBE2S, ZBTB18, PACS2, GALNT6, DDAH2, THAP12, EPHX1, MNDA, IARS2
